# BRD-K37687095_AZD-8330_MCF10A_24_h_0.12_um

Organism: Homo sapiens
Source: Harmonizome dataset LINCS L1000 CMAP Signatures of Differentially Expressed Genes for Small Molecules
Set type: small molecule perturbation
Association: gene-small molecule associations by differential expression of gene following small molecule perturbation
Measurement: gene expression by L1000 assay

Increased expression (167):
1060P11.3 ABHD4 ABLIM1 ACKR3 ACTG2 AHNAK2 AKR1C1 AKR1C2 ALDH1A1 ANKRD10 ANXA4 ARL6IP5 ATP2B4 BCL6 BEX1 BNIP3L BST2 BTG1 C1R C1RL C1S C3 CAPN1 CASP7 CBLB
CD24 CD46 CD47 CDKN1C CELF2 CFB CFD CLU COL1A1 COL21A1 COL3A1 CP CRYAB CSTA CXCL5 CYP1A1 CYP4B1 DCN DDR1 DEPP1 DNAJB2 DNAJC12 EFEMP1 EFNA1 ELF3
FBLN1 FBLN2 FILIP1L FXYD3 GAA GABARAPL1 GATA3 GLUL GOLGA8A GOLGA8H GPNMB GSN GSTK1 GULP1 H2AC25 H2AC6 H2BC12 H2BC5 HERC6 HLA-E HSPB8 IFI27 IFITM1 IGBP1 IGFBP3
IL1B ISG15 JUP KDM3A KRT15 KRT19 LCN2 LTBP1 MAF MAN2A1 MAN2B2 MFAP5 MME MMP1 MMP7 MUC1 MXRA5 MYL9 NCK1 NEBL NEDD9 NHERF1 NMRK1 NRN1 NUPR1
OLR1 OPTN ORAI3 OSBPL9 PAM PDCD4 PDGFD PDLIM1 PIK3C2B PIK3R1 PLAAT4 PPL PROS1 QPRT RAB25 RABGAP1L RARRES1 RETREG1 RGS1 RGS2 RPL31 S100A4 SCPEP1 SEL1L3 SELENOP
SERPINA3 SERPINF1 SLC2A1 SLC2A3 SMPDL3A SOD2 SOX4 SPATA20 SPG11 SPINT1 SPON2 SPTSSA STAT3 STOM STS SULF1 SULT1A1 SULT1C2 SYBU SYNE2 TCEAL4 TENT5A TFPI TMEM59 TMT1A
TNFSF10 TP53I3 TP53TG1 TPM1 TRIM16 TRIM22 TRIM29 TSC22D3 TTC39A VAV3 VPS13B VPS13C VWA5A WDR45 WFDC2 YPEL5 ZBTB16

Decreased expression (202):
SPDL1, GTSE1, ANPEP, HMGA2, HAT1, TK1, ACTN1, POLE2, ETV1, UPP1, MCM6, SPC25, SYNJ2, BOP1, CDK1, SMC2, SRM, TIPIN, SLC20A1, AURKA, KIF14, SNRPB, PCNA, VRK1, RRM2,
HMMR, DLGAP5, CCR7, CDKN3, SERPINE2, PHLDA1, HMGA1, ENO1, RNASEH2A, RAD51AP1, RFWD3, U2AF1, GAL, GINS1, TMPO, RAD21, CDC20, CCNE2, CCNA2, NAV3, DNAJC9, HELLS, LIG1, MSH2, EIF4EBP1,
ZWINT, PSAT1, CCNB2, HBEGF, ALDH1A3, CDKN2C, MCM5, CENPE, SPRY2, NUSAP1, TPX2, CEP55, PLK1, PTX3, HNRNPAB, TTK, ANP32E, CDC45, CSE1L, TIMELESS, NDC80, IFRD2, IL13RA2, CENPN, PARP2,
SHCBP1, CDCA3, FANCG, H2AX, RAD51, ZWILCH, FEN1, SH2B3, RFC2, DUSP4, ASPM, IER3, RAC2, TMEM158, NT5E, FOSL1, APOBEC3B, ASF1B, CENPU, MCM4, LMNB1, PLAT, ETV5, CDC25A, PRSS3,
MYBL2, ITGB5, IER2, RFC5, BUB1, MKI67, CKS2, EXOSC9, CCNB1, UBE2S, MCM10, EXT1, CDK2, PHGDH, CIT, TOP2A, MCM2, FBXO5, PTTG1, CACYBP, YKT6, DSCC1, DEPDC1, PMAIP1, SOX9,
PBK, PIMREG, KIF23, HMGB2, KIF18B, PCLAF, LBR, MCM3, MCM7, NEK2, KIF4A, NRGN, DTL, KIF15, GINS2, RACGAP1, H2AZ1, ECT2, NCAPG, USP1, H4C3, RANBP1, DUSP6, NEIL3, RRM1,
PRC1, ATAD2, TACC3, PHLDA2, TUBB4B, EZH2, KIF11, DONSON, MSH6, FOXM1, CDCA8, RFC3, GALNT3, KIF20A, AURKB, TYMS, SMC4, DBF4, SATB2, FANCI, NCAPG2, NETO2, CDCA4, PLK4, CDC6,
STMN1, CA2, CCN1, RUBCNL, BIRC5, CENPF, HJURP, LMNB2, FST, RFC4, CKS1B, EGR2, MAD2L1, CCNF, MIS18A, MELK, ESPL1, TRIP13, SFRP1, TMEM97, NCAPH, PRIM1, NPY, CENPA, EXO1,
SPRY4, UBE2C
